Gene set: BRD-A28970875_-666_MCF7_6.0_h_10.0_um
Species: Homo sapiens
Database: Harmonizome dataset LINCS L1000 CMAP Signatures of Differentially Expressed Genes for Small Molecules
Set type: small molecule perturbation
Association: gene-small molecule associations by differential expression of gene following small molecule perturbation
Measurement: gene expression by L1000 assay

Increased expression (102):
1060P11.3, ALDH2, ARID4B, ASNS, ASS1, ATF3, ATF4, BTG1, CEMIP, CHAC1, CLIC4, CLU, CSRP2, CTH, CXCL8, DAAM1, DDIT3, DDIT4, DNAJB1, DNAJB6, DNAJB9, DUSP1, EIF1, EIF5, ELANE,
FOXO3, FUT1, G0S2, GADD45A, GADD45B, GAREM1, GARS1, H3-3B, HERPUD1, HSPA13, HSPA1A, HSPA6, HSPH1, ICAM1, IER3, IER5, IFRD1, JMJD6, JUN, JUNB, KDM3A, KLF11, KLF4, KLF6, KLK6,
LDLR, MAFF, MAP1LC3B, MAP7, MARS1, MED13, MYC, NFIL3, NFKBIA, NIBAN1, OSER1, P3H2, P4HA2, PAWR, PCK2, PELI1, PLK2, PMAIP1, PNRC1, PPP1R15A, PSAT1, PTPRO, QPCT, RELB, RHOB,
RLF, RND3, RSRC2, SIK1, SLC1A4, SLC2A6, SLC38A2, SYNGR3, TAX1BP1, TES, TIPARP, TLK2, TNFAIP2, TNFAIP3, TRIB3, TSC22D3, TUFT1, TXNL4B, VCAM1, VEGFA, WAC, WARS1, YPEL5, ZCCHC8, ZFAND5,
ZNF140, ZNF91

Decreased expression (54):
FHL1 IGFBP5 BCHE ELK3 BST2 SRPX SORD AKR1C1 TFDP1 CNPY2 SKP2 SUCLG2 KHDC4 CFI CES1 GOLGA8B NRN1 UCHL1 TSPAN13 CD24 SLC16A1 TFPI FKBP1B MAN1C1 ATF5
PSRC1 ENDOD1 ALDH1A3 LRIG1 TACSTD2 GOLGA8A B3GNT1 CCNG1 PDGFA IGF2BP3 CDH1 ASAH1 MRPL19 PRSS23 AKR1C3 SFN PLAAT4 KRT5 ESR1 LGALS3BP NQO1 AKR1B10 NUP62 GOLM1 EPCAM
DHRS1 PCLAF IFI30 HPGD
